Organism: Homo sapiens
Source: Harmonizome dataset Carcinogenome Chemical Perturbation Carcinogenicity Signatures
Set type: small molecule perturbation
Association: gene-small molecule perturbation associations by differential expression of gene following small molecule perturbation
Measurement: gene expression by L1000 assay

Increased expression (38):
- KIFBP (kinesin family binding protein)
- ABHD4 (abhydrolase domain containing 4, N-acyl phospholipase B)
- PRKCQ (protein kinase C theta)
- FPGS (folylpolyglutamate synthase)
- XPNPEP1 (X-prolyl aminopeptidase 1)
- TXNRD1 (thioredoxin reductase 1)
- BYSL (bystin like)
- TLCD3A (TLC domain containing 3A)
- AKT1 (AKT serine/threonine kinase 1)
- MOK (MOK protein kinase)
- SLC1A5 (solute carrier family 1 member 5)
- FAH (fumarylacetoacetate hydrolase)
- UGDH (UDP-glucose 6-dehydrogenase)
- TRIM32 (tripartite motif containing 32)
- PRMT5 (protein arginine methyltransferase 5)
- DYNC1LI1 (dynein cytoplasmic 1 light intermediate chain 1)
- KEAP1 (kelch like ECH associated protein 1)
- RAB5IF (RAB5 interacting factor)
- CLTB (clathrin light chain B)
- NQO1 (NAD(P)H quinone dehydrogenase 1)
- NANOS3 (nanos C2HC-type zinc finger 3)
- DKK4 (dickkopf Wnt signaling pathway inhibitor 4)
- G6PC3 (glucose-6-phosphatase catalytic subunit 3)
- EXOSC5 (exosome component 5)
- ERMP1 (endoplasmic reticulum metallopeptidase 1)
- TRIB1 (tribbles pseudokinase 1)
- SCAND1 (SCAN domain containing 1)
- ITGB5 (integrin subunit beta 5)
- RABGGTA (Rab geranylgeranyltransferase subunit alpha)
- SQSTM1 (sequestosome 1)
- MAPK13 (mitogen-activated protein kinase 13)
- TMEM147 (transmembrane protein 147)
- PSMD8 (proteasome 26S subunit, non-ATPase 8)
- SQOR (sulfide quinone oxidoreductase)
- ALDH3A1 (aldehyde dehydrogenase 3 family member A1)
- NCLN (nicalin)
- ATP13A1 (ATPase 13A1)
- DNTTIP2 (deoxynucleotidyltransferase terminal interacting protein 2)

Decreased expression (52):
CXADR, IL17RB, SNX7, BIRC2, COG2, TRAPPC3, PSMD10, MAP4K4, TARBP1, TF, MT1X, APOA2, RBM34, TM9SF3, FBF1, GGPS1, TAF15, PLEKHA2, BIRC3, WFDC1, NBPF10, LAPTM4A, RNF19A, NR2C2, ZNF562,
SOX9, HOXA6, ALDH8A1, HMGCS2, CALM2, EIF2S3, PXDNL, HGSNAT, PYGL, CYP2J2, HOXA10-HOXA9, CDK14, CENPE, OPRPN, CRYZL1, CX3CL1, WNT5A, PGGHG, ESRRG, TRIM56, PDIA3, MATCAP2, ACSL6, XRCC2, VAV3,
DYNC2I1, HNRNPUL2

Gene list: CRCGN015_HEPG2_48H:F17
oxymetholone 33.99 um perturbation at 48 h in HEPG2 (Carcinogenome)
